# ILK

Organism: Homo sapiens
Source: Harmonizome dataset CM4AI KOLF21J CRISPRi Gene Perturbation Atlas
Set type: gene perturbation
Association: gene-gene perturbation associations by differential expression of gene A following perturbation of gene B
Measurement: gene expression by RNA-seq

integrin-linked kinase. This gene encodes a protein with a kinase-like domain and four ankyrin-like repeats. The encoded protein associates at the cell membrane with the cytoplasmic domain of beta integrins, where it regulates integrin-mediated signal transduction. Activity of this protein is important in the epithelial to mesenchymal transition, and over-expression of this gene is implicated in tumor growth and metastasis. Alternative splicing results in multiple transcript variants. [provided by RefSeq, Jun 2013] (NCBI Entrez Gene Database, 3611)

Increased expression (256):
WNT3A MYOM3 TRIM77 LIPT1 POSTN TPSD1 SLC2A14 C2orf80 TMEM217 KIAA2012 FABP12 ACVRL1 GPR20 SSTR5 SCNN1G ADGRG4 KRT23 PCDHGB3 TNFSF15 CLEC19A UMOD GSTM5 TIAM1 LRRC55 AIFM3
GDNF S100A5 IDUA HMX3 MYL3 HES2 PNLDC1 FOLH1 SGCA FAM161B TWIST1 HOXB1 ANXA2R PSD2 KLLN OVCH2 OVCH1 GNAS OXT B3GNT8 FAM216B IL2RB TAS2R10 PTGS2 GALR3
CPLX1 ITGB1BP2 RSPO1 MNX1 PRODH2 GREP1 SLC12A3 KLRF1 APOBEC1 SLAMF9 GGACT ZIC4 UROC1 MEOX2 ANXA10 FCGR2A VSX2 MTMR11 FGFBP2 ABCC11 DNAAF6 CCDC187 RTL9 DNAAF8 CCN6
GGTA1 GPAT3 CLDN16 CAPN9 PDF SLC2A7 CLEC3A CHRD UPK3A CST11 CD9 SPMAP1 SCGN OR52H1 FBXL8 KNG1 OR51G2 CELF6 SCGB3A1 FOLR1 GJA3 GJA4 IFIT2 POMC KLHL33
ELAVL4 LBHD1 PLCXD3 DPF3 FPR2 HNF4A COL19A1 CFHR4 CELA3B MR1 PEBP4 CCDC27 DRD2 APBB1IP SHISA8 NEDD8 IL40 VWA7 SLC22A24 C20orf144 ZNF596 CLEC4C C16orf78 CYP4F22 EDN2
HELB RAD51AP2 HSD17B13 AQP9 AQP8 CLRN1 CYSLTR1 IL19 WFDC8 CALHM1 SVOP BROX SERPINB4 MGP PCDH20 SP140L CNR2 LRRN4 SFTA2 GOLGA8K CCDC177 FOXS1 MZB1 RIN1 FAIM2
ROS1 TPPP2 TPPP3 SCNN1B ACSBG2 PRH2 NT5C1B PENK LHX2 SEL1L2 NYX EFCC1 NLRP14 C5AR2 SYTL4 CD8B ZBED8 CHAT KCNJ14 GLT6D1 FITM2 CMPK2 MAEL LRRC38 CCNA1
SLX1A IRX5 GPD1 LPA CEACAM20 CLNK TNMD KCNK15 SPDYE2B XCR1 FCN3 PLA2G4B C17orf107 OR3A2 NGB TSNAXIP1 MYF6 TMEM132E PCDHGB5 VHLL MRPS18A SENP6 RPAP3 ATP6V1C1 PDZD2
KIAA0825 KRT8 PCNT STOML1 IQUB HYAL1 STYK1 HDDC2 DERL1 CTNNA3 POM121 SLC1A2 TRIM33 NRXN1 GPAM SERPING1 PSMA5 TMLHE LARGE1 ARHGAP18 ENG ALG10 ME1 EXOC2 ABR
RARA HS3ST3B1 GIT2 SNRNP40 BLOC1S5 NOAZFP ARAP2 MYO15A ARSB CNMD ERP44 TSTD1 GAK MRPL10 PDCD4 FOXO4 PPP6R1 ESS2 COX7B QTRT1 ZDHHC6 TMEM134 CCT2 KMT5B HLCS
ZNF280D RPL10A MGAT5B SMARCA4 EHD3 NDST1

Decreased expression (155):
ULBP3, SPON2, MON1B, ITIH6, SPHK1, LGALS9, PRAM1, RPL22L1, KYNU, BTNL9, CYP2C18, ALK, JAKMIP3, TDRD6, DCHS1, E2F2, DNAJB7, GLE1, RNF39, PARP15, CXCL14, CD101, ZNF480, ARHGEF6, TULP1,
CAMK1G, NAP1L5, LZTS1, ZKSCAN2, C3orf22, RASL10A, NUAK2, PDCD1LG2, INSYN2B, TMEM225B, LHX8, LMO1, TSPAN13, TMEM171, C11orf42, SYNPO2L, FYB2, CNTNAP4, SMPD1, BTG4, SLC4A3, PLPPR4, MXRA8, CREG2, ADAM33,
CBX8, ELAPOR1, EMP1, RIC8B, CRHR1, SLC16A11, TRMO, SFRP4, MDGA1, EIF4E1B, UCK2, GAA, RBMX, SMC1B, MAP7D3, ITPR2, TMEM114, WDR12, SESN2, MAP3K5, TMCO6, ILK, CDC42EP4, ZNF585A, ZSCAN20,
CLDN1, TMEM253, PLA2G4A, VMAC, HAX1, MEDAG, CARS1, STIL, GABPA, CNTNAP1, RAB5B, QRICH1, COIL, NAA25, TOMM5, ITSN1, TBC1D7-LOC100130357, TNFAIP8L2-SCNM1, TSLIG1, TMED7, TTC23, RABGGTA, ZNRF3, GTF2F1, CMTM8,
ATP5F1A, TCF7L1, TSNAX, RAP2C, TENT4A, FBXO38, MFSD12, ALG13, POLR2J3, RLN2, MBTD1, HIVEP3, SMG7, FBH1, CTTNBP2NL, PALD1, ILF3, HDAC6, DHFR2, PLCL1, PPP1R3D, CTTN, GLUD1, CFAP97, PRPF6,
PPP2R1A, CTXN1, RABL2A, PRTFDC1, PTS, DDIAS, LRRC75B, INPP5K, PLAC9, ITPK1, PREPL, HSD17B2, CD72, CFAP92, COX20, PDGFA, EEPD1, DGKZ, DOT1L, CAPRIN2, PAGR1, RBM48, HPDL, WASF1, HAS2,
C1S, STOX2, CA8, SLC60A2, GM2A
